Organism: Homo sapiens
Source: Enrichr library Drug Perturbations from GEO 2014
Set type: genes differentially expressed after treatment with a drug or compound
Resource: http://www.ncbi.nlm.nih.gov/geo/

Up-regulated or higher (428):
ABR, ACTR3C, ACY3, ADAMTS18, AGAP10P, AGXT, AKAP9, AMZ1, ANKRD26P3, ANXA2R, AP1G2, AP4B1, AREG, ARF1, ARHGEF10, ARHGEF7, ARPP21, ASTE1, ATP1B4, ATP2A3, ATP9B, B4GALT6, B9D1, BC048679, BCL2L1,
BEST3, BLTP1, BMS1P1, BRF1, BTN3A1, BUB1, C1orf21, C1QTNF4, C20orf173, C21orf58, C9ORF38, CA7, CALU, CAMK4, CAPZA1, CARMIL2, CASK, CCDC70, CCDC81, CCL28, CCN2, CCNL1, CCR6, CCSAP, CD274,
CD28, CD44, CD69, CD79A, CD96, CDC14A, CERKL, CES1A, CFAP251, CFAP410, CGGBP1, CHRNA4, CIMAP1A, CIMIP2A, CKMT1A, CLEC2D, CLIC3, CMTM8, COL6A2, COL7A1, COX8C, CPNE8, CSH1, CSH2, CTDSPL2,
CYTH1, DAB1, DCHS1, DCSTAMP, DDR1, DDX3X, DDX6, DEFB129, DGCR5, DHX9, DIP2C-AS1, DIPK1A, DIPK1C, DLG3, DNAJC16, DNAJC7, DPY19L2P2, DRICH1, DST, DTWD2, DTX4, DUSP1, DUSP10, DYNLT3, DZIP3,
E2F2, EBP, EFCC1, EID3, EMC1, EMSY, ENPP7, EPB41L4A, EPHA5, ERAP2, ERMP1, ESR1, EWSR1, EYA4, EZR, FAM110C, FAM117A, FAM138E, FAM182A, FAN1, FANCI, FBXL4, FGA, FLJ20444, FLJ32255,
FLJ38379, FLT4, FNDC3A, FNIP1, FOS, FOXS1, FRG1BP, FRMD4A, GABRA1, GATD1-DT, GDAP1, GLI3, GNAS, GOLGA2P5, GPR32, GPSM2, GRAMD1C, GRAPL, GYPA, H2BW4P, HHAT, HIRIP3, HLA-DQA1, HNF1B, HNRNPU,
HOXA10, HOXA10-AS, HOXA2, HOXA3, HOXA4, HOXA5, HOXA7, HOXB9, HPSE, HSPA12B, IGFBP7, IGHD, IGHM, IGHV1-69, IGHV3-23, IGHV4-31, IGLL1, IKZF3, IL11RA, IL12RB2, INO80D, INPP4A, IRAG2, ITFG2, ITGA4,
JAM2, JCHAIN, JMJD1C, JUN, JUND, KAZALD1, KCNA3, KCNAB1, KCNMA1, KCNMB4, KDM6B, KIAA1549, KIF4A, KIFC1, KLF8, KLRC3, KLRC4, KREMEN1, KRTAP19-1, LARP6, LGALS3BP, LGALS4, LGR5, LINC00240, LINC00260,
LINC00320, LINC00494, LINC00639, LINC01193, LINC01512, LINC02603, LINGO3, LMOD1, LOC100126583, LOC100129858, LOC100131316, LOC100133862, LOC100294020, LOC100505801, LOC100506728, LOC100506856, LOC100510649, LOC149134, LOC153684, LOC154822, LOC257358, LOC286382, LOC286437, LOC350615, LOC374443,
LOC388692, LOC400642, LOC401176, LOC441124, LOC552889, LOC644620, LOC90925, LRTM2, LYRM9, MAGEA12, MAGI1-IT1, MAP7, MAPDA, MAPK3, MARVELD3, MBNL1, MCL1, MDK, METTL2B, MIR600HG, MLIP, MOP-1, MPP7, MPPED2, MSI2,
MTUS2, MUC20, MUM1, MVB12B, MYO6, NAP1L4, NF1, NFYA, NLGN4Y, NLRC4, NPAS2, NRIP2, NRP2, NRXN2, NSD2, NUCB2, NUPR1, OAS3, OGA, OLFML1, OOG4, OR2A9P, OR6B1, OXCT2, PASK,
PCDH1, PCDH9, PCNAP3, PDE4D, PDE8B, PENK, PGAP1, PHLDB2, PIGL, PIGZ, PITPNM2, PLA2G4B, PLCB4, PLXNA4, PNMA8A, PNPLA4, POLR1HASP, PPIH, PPIL2, PPM1K, PPP1R3B, PPP6R1, PRAC1, PRAF2, PRB1,
PRC1, PRO0471, PROM1, PRR15, PRX, PSD2, PSPH, PTGER4, PTPRC, PWRN2, RALGPS1, RALGPS2, RASGRP1, RBM39, RBM43, RETREG1, RFTN1, RGS14, RGS16, RHCE, RHO, RIMS2, RNF123, RNF157, RSPO2,
RUFY2, RUFY3, RUNX2, SALL3, SATB1, SCARB1, SCML1, SCN3A, SCTR, SDHAP3, SDK2, SELENOW, SEMA6A, SENP7, SERPINE1, SFSWAP, SIRPG, SLC25A42, SLC30A4, SLC41A2, SLC44A1, SNCA, SNORA71A, SNX7, SORL1,
SORT1, SOX30, SPAG6, SPINK2, SPTBN1, SREK1, SRSF11, SRSF3, SRSF4, SRSF5, SSBP2, SSX3, STK17B, STK26, SUPT3H, SVIL, SVIP, TACR3, TAF9B, TBCD, TENT5C, TLE4, TMEM239, TMOD2, TNIK,
TOP3A, TOX2, TP53AIP1, TPR, TPTEP1, TRAM1, TRAPPC4, TRIB2, TRIM23, TRPS1, TTLL2, TTN, U2AF1, UBE2D3, UBE2DNL1, UMODL1, USP34, USP9X, VASH2, VAT1L, VAX2, VMN1R178, VMN2R15, VPREB1, VPREB3,
VSIG10, WHAMMP2, XPO1, YIPF2, ZBTB20, ZCCHC2, ZDHHC17, ZFP1, ZFP82, ZIK1, ZMAT3, ZMYM6, ZNF208, ZNF256, ZNF32-AS3, ZNF329, ZNF428, ZNF43, ZNF439, ZNF567, ZNF587, ZNF709, ZNF711, ZNF790-AS1, ZNF814,
ZNF827, ZNF836, ZSCAN18

Down-regulated or lower (843):
4933409G03RIK ABCC13 ABHD17C ABHD4 ABHD5 ABHD6 ADAP1 ADAP2 ADPRH AFG3L1P AGPAT3 AHNAK AJUBA AK4 AK5 AKAP12 ALAS1 ALDH1L1 ALDH3B1 ANKRD33B ANKRD52 ANO10 ANPEP ANTXR2 ANXA1
ANXA2 AOAH APBB2 APLN APLP2 APOBR APOC2 ARC ARG1 ARHGAP18 ARHGAP26 ARHGEF26 ARL4D ARL8A ARL8B ARTN ASB15 ATP6V0E1 AXDND1 AZU1 B4GALT5 BAALC BABAM2-AS1 BAG3 BANP
BAZ1A BCHE BCL2A1 BDKRB2 BDP1 BIN2 BMAL2 BMP2 BPI BTN2A2 C19orf12 C1orf21 C1orf226 C1orf53 C1QA C3AR1 CACNA2D4 CALD1 CAMSAP1 CAPN2 CARD8-AS1 CASP1 CBR1 CBX6 CCL23
CCL3 CCL5 CCNA1 CCND2 CCR1 CD14 CD163 CD180 CD1C CD1D CD1E CD24 CD244 CD300LG CD33 CD36 CD40 CD55 CD79B CD86 CD93 CDC20B CDC42BPG CDC42EP3 CDKN2C
CEACAM19 CEACAM8 CEBPA CEBPB CEBPD CEMIP2 CEP170 CERKL CFD CFP CHRNA3 CHST13 CHST6 CHST7 CIDEB CINP CISD1 CITED4 CKAP4 CLC CLEC12A CLEC7A CMAHP CMTM6 CNIH4
CNTN5 COA1 COBLL1 COCH COG7 COL8A1 COTL1 COX5B CPM CPVL CREB3L1 CREB5 CSF2RA CSPG4 CST7 CSTA CSTB CTHRC1 CTPS1 CTSC CTSG CTSV CTSZ CTTNBP2NL CUL3
CUL5 CXCL8 CYP2B6 CYP2C9 CYP3A7 CYTH3 DAD1 DBT DDIT4L DDX23 DDX28 DEFA1B DEFA4 DEPTOR DES DESI1 DEXI DHRS12 DIO3OS DKFZP451A211 DLK1 DLX2 DMXL2 DNAI4 DNAJC12
DNAJC24 DNPH1 DNTT DOCK1 DOLK DPEP1 DUSP3 DUSP4 DUSP5 DUSP7 DYSF E2F6 ECPAS EEF1G EFNB2 EGLN1 EIF2AK4 EIF3C ELANE EMC1 EMILIN2 ENAH ENDOG ENOSF1 ENPP2
ENTPD1 EPHA7 EREG ERGIC1 ERLIN1 ERLN ERVH-6 ESR1 ETV5 EXOSC2 EXOSC3 EXOSC4 F3 FAHD2CP FAM162A FAM20C FAM43A FAM86C1P FARSA FAS FBXO24 FBXO28 FBXO31 FCAR FCER1G
FCGR1BP FCGR1CP FCGR2B FCGR2C FCN1 FEM1B FERMT2 FGF7 FGFBP3 FGFR1 FGL2 FGR FHL1 FLT1 FN1 FNBP1L FNDC3B FOSL2 FSCN1 FST FTH1 FUCA2 FUT4 FYB1 FZD7
GALNT12 GAMT GARIN5B GAS2L3 GAS6-AS1 GAS7 GASK1B GATA2 GATA3 GBP2 GCLM GDAP1 GDAP1L1 GDF7 GEMIN6 GHRLOS GK5 GLIDR GLRB GLYATL2 GM11818 GM410 GNA11 GNAI1 GNAQ
GNAT3 GNB4 GOLIM4 GPC1 GPC3 GPD1L GPHN GPI GPM6B GPNMB GPR137B GPR158 GPR183 GPR84 GRAMD2B GRB10 GRIK3 GRK5 GSPT1 GUSBP15 GZMA H19 HAVCR2 HCAR3 HES1
HGC6.3 HGSNAT HHIP HIPK2 HIVEP3 HK2 HLA-DRB4 HMGCLL1 HOMER1 HOMER3 HOXA11 HPGD HS1BP3 HSD17B1 HSPA1A HSPA1B HSPA6 HSPB1 HSPC081 HSPD1 HSPH1 HYCC1 HYMAI ICA1 ID2
ID2B ID3 IDH1 IDO1 IER5L IFI30 IFNAR2 IFNGR2 IFTAP IGL IGLV3-19 IGSF9B IL11 IL13RA1 IL17RA IL1B IL1R2 IL1RN IL21R IL27RA IL5RA IL6R IMMP2L INF2 IPCEF1
IPO11 IQSEC1 IRAK2 IRF8 IRX1 IRX2 IRX3 ITGA1 ITGA6 ITGAM ITGAX ITGB1 ITGB2 ITGB2-AS1 ITGB7 ITPRID2 JOSD2 KANK2 KBTBD8 KCNC2 KCNE5 KCNK5 KCNN4 KCNQ1 KCTD12
KCTD21 KDM6B KIAA1656 KLF3 KMT2A KMT2D KRT7 KRTAP9-3 LAMC1 LAPTM4B LCP2 LDLR LDLRAD3 LFNG LGALS1 LGALS2 LGALS3 LHFPL6 LHX8 LIAT1 LILRA3 LILRA6 LILRB1 LILRB3 LILRB4
LINC00537 LINC02076 LMBR1 LMNA LOC100009676 LOC100128830 LOC100129406 LOC100129890 LOC100130155 LOC100130456 LOC100288781 LOC100289294 LOC100290215 LOC100294145 LOC100505500 LOC100505600 LOC100505759 LOC100505956 LOC100506392 LOC100507267 LOC100509635 LOC100996307 LOC100996342 LOC100996345 LOC100996816
LOC284837 LOC285084 LOC285889 LOC286359 LOC339803 LOC389834 LOC389906 LOC401002 LOC654342 LOC727849 LOC728903 LOC84856 LOC90499 LPP LRCH4 LRG1 LRP11 LRP12 LRRC25 LRRC32 LST1 LTF LY6G6E LYN LYZ
MACIR MAFB MAGIX MAN1A1 MAP1S MAP3K20 MARCHF7 MARCKS MATR3 MCAM MCAT MCOLN2 MCTP1 ME1 MGST3 MINDY1 MLLT3 MMP14 MMP8 MN1 MNDA MON1B MORC2-AS1 MPEG1 MPO
MRM2 MRPL33 MRPL35 MRPL41 MRPS12 MRPS5 MRTFA MS4A3 MS4A4A MS4A6A MS4A7 MSRB1 MT1E MT1G MT1H MT1HL1 MT1X MT2A MTFP1 MTHFD1L MTHFD2 MTMR11 MTUS1 MUC1 MYC
MYO7A MYOF MYT1L N4BP1 NAA80 NABP1 NACC2 NADK NAGS NAMPT NAPSB NCF2 NCKAP5L NCLN NDUFA8 NDUFC1 NECTIN2 NEDD4L NEU3 NFKBIB NHSL1 NIBAN1 NID1 NIF3L1 NKG7
NLRP3 NOCT NOL4L NOP16 NOTCH2 NR5A2 NRGN NRP2 NRTN NT5DC3 NTMT1 NUDT12 NUDT16 NUDT4 NUDT5 OLAH ONECUT2 OPLAH OPN3 OPTN OSGIN2 OSM PACRGL PALLD PALS2
PAM PARVB PCCA PCDH19 PCK1 PDE2A PDE4A PDGFA PDGFC PDGFRB PDLIM7 PDXK PECAM1 PEX26 PFKFB2 PHACTR1 PHACTR2 PHETA1 PHF23 PHLDA1 PHLDA2 PITX1 PKIB PKM PLA1A
PLA2G4C PLAGL1 PLAUR PLEK PLEKHB2 PLEKHM1 PLIN2 PMEPA1 PMF1 PMS1 POLR1E POU2F2 PPARGC1B PPBP PPIF PPIL1 PPP2R2D PPRC1 PRG2 PRG3 PRKAR2B PRKCD PSAP PSAT1 PSTPIP2
PTAFR PTGS2 PTP4A3 PTX3 PUS3 PUS7 PYGL PYHIN1 QDPR QSOX1 RAB31 RAB34 RABL6 RALA RAP2A RAPGEF4-AS1 RASAL2 RASSF4 RBKS RBM47 RCAN1 RCN1 RDX RECK RERE
RETN RGS10 RHOA RNASE2 RNASE3 RNASE6 RNF175 RNF19B RPAIN RPE RPL18AP3 RRAD RTN2 RUBCN RUNX1 RWDD2A S100A10 S100A11 S100A12 S100A2 S100A8 S100A9 S100P SACS SAMHD1
SAMSN1 SARNP SCAF4 SCAMP5 SCO2 SDC2 SEC24A SECTM1 SEL1L3 SELPLG SEPTIN8 SERPINB2 SERTAD4 SESN3 SFXN3 SGCD SGMS1 SGSH SH3D19 SHB SHISA2 SHROOM1 SHTN1 SIAE SIGLEC7
SIPA1L1 SIRAL1 SIRPA SIRPB2 SKI SLA2 SLC15A2 SLC15A3 SLC16A1 SLC19A1 SLC19A2 SLC1A3 SLC25A19 SLC26A2 SLC2A13 SLC35D2 SLC35E4 SLC35G2 SLC36A1 SLC38A10 SLC39A14 SLC39A3 SLC4A4 SLC60A1 SLC6A13
SLC6A17 SLC6A6 SLC7A7 SLCO4A1 SLFNL1-AS1 SLITRK4 SMAD9 SMPDL3A SNHG16 SNORA74A SNUPN SNX11 SNX8 SNX9 SOS1 SOX5 SOX7 SPART SPATA33 SPEF2 SPIDR SPRR1A SRD5A1 SREBF1 SRGN
ST3GAL6 ST7 STAB1 STAR STEAP3 STON1 STX11 SUGT1P3 SULF2 SULT1A4 SUOX SYNGR3 SYNPO2 SYT4 TARP TASOR2 TAT TATDN3 TBC1D1 TBC1D9 TBL1X TCIRG1 TCL1A TCP11L1 TENT5A
TEX2 TFDP1 TFEB TFEC THBD THBS1 THPO TICAM1 TIE1 TKT TLE1 TLR2 TLR4 TMBIM1 TMCC3 TMEM100 TMEM119 TMEM121B TMEM161B-DT TMEM170B TMEM31 TMEM38B TMEM52B TMEM65 TNFAIP2
TNFRSF10B TNFRSF10D TNFRSF1B TNP1 TNPO1 TNRC18 TNS3 TOLLIP TOMM40L TOX TP53I11 TRD TREM1 TRGC2 TRHDE-AS1 TRIB1 TRIB3 TRIM43B TRIM69 TRMT6 TST TTC33 TTC36 TTC39A TUBB
TUBB2A TUBD1 TWIST1 TXLNA TYROBP UACA UBE2D4 UBE2E3 UBE2H UBFD1 UGCG UNC5B UPK3A UPP1 UQCC2 UQCC5 USP2 USP31 UTS2 VANGL1 VCAN VEGFA VNN1 VPS33A VPS37C
WDR20 WNT10B WWOX YWHAG ZBTB16 ZBTB7C-AS2 ZDHHC1 ZFHX3 ZFP69 ZFYVE28 ZMYND19 ZNF296 ZNF391 ZNF501 ZNF618 ZNF710 ZNF861P ZYX

Gene set: prednisolone homo sapiens gpl570 gse32962 chdir
Study: GSE32962
